# Neuron-Specific Caused Npc1 Deficiency GSE75775 1

Organism: Mus musculus
Source: Enrichr library RNAseq Automatic GEO Signatures Mouse
Set type: genes differentially expressed between conditions of a GEO RNA-seq study

Up-regulated or higher (250):
Zfp422 Eny2 Ccni Isl1 Pkia Gm2a Trim13 Gm11353 Rps9 Ubiad1 Canx Tuba1a Galr2 Nfyb Mboat2 Zfp322a Lix1l Slc30a5 Zfp572 Cers2 Zfp263 Sec24a Map3k2 Gpr21 Kctd9
Iqcb1 Tmem33 Arl5a Tex10 Zbtb8a Rsrp1 Hmgcl Ppp1r18 Cebpd Slc31a2 Efna4 Krt7 Srsf10 Tbpl1 Slc35a1 Yipf6 Tmem67 Rpl26 Gm6311 Kbtbd7 Krcc1 Hjv Ergic1 Nup54 Rps12-ps10
AI597479 Fam76b B4galt3 Orc6 Psmb6 Rbm12b1 Tgfbr1 Ap1ar Nrep Slc39a1 Gpr37 Gm10076 Tmsb4x Tomm34 Rps15 Kctd18 Asnsd1 Bmper Slc71a2 Naa30 Rpl27-ps3 Tent2-ps1 Septin2 Rbbp4 Tbc1d14
Brwd1 Rps3a2 Gm6563 Zfp451 Zbtb33 Senp8 Inka1 Nhlrc1 Riox1 Klhl9 Shprh Arhgdig RP23-325D10.3 Tefm Arl5b Nol10 Asb3 Dnajc24 Armc10 Tm7sf3 Bach1 Slc60a2c Nucks1 Psmd9 Gm14494
Pdcl3 Pex3 Rnf121 Trafd1 Crabp2 Ngly1 Rassf1 Nras Utp15 Dpm1 Polr1h H2bc27 Golgb1 Jrkl Lin7c Polr3gl Mars2 Gm9892 Nnat Rps18-ps6 Zfp354c Suox Myc Acadsb Stt3a
Ebf2 Rpsa Lrig2 H2ac25 Ccnc Psmb4 RP23-179K7.3 Abi2 Cstf2t Eef1a1 Dhx58 Mrto4 Gpr15lg H2ac19 Glipr2 St13 Acads Gm9794 Tspan14 Fsd1l Qtrt2 Rpl7 Hilpda Zfp329 Pou4f3
Apoo Rab13 Haus7 Rplp0 Pfdn4 Stmn4 Pin4 Rnf182 Tmem165 Gm20775 Kbtbd2 Rps27 Aldh18a1 Peli1 Rpl7a Ppp1r2-ps4 Cpsf4 Erp44 Kdm7a Ddx47 Rpl28 Zbtb26 Ctns Ranbp6 Capza1-ps1
Sec22b BC017643 Cdhr18 Lrif1 Cct7 Mrm3 Med7 Gm5539 Sgpl1 Rngtt Parp11 Fubp3 Txnip Cnot6 Phf20l1 Tmem170b Rhox5 Slc35b3 Pip4p2 Mettl6 Twnk Rps20 Ccng2 Tdrd12 Gm2974
Seh1l Zfp740 Cdk4 Rps19 Zfp799 Twf2 Tmem230 Erg28 Rpsa-ps10 Vps26c Tpt1-ps3 Ip6k2 Neu3 Ints13 Cdc42se1 Nop58 Mycn RP24-77E13.4 Spin1 Coa5 Ubtd2 Tbk1 Dnaaf10 Rps6 Mtpap
Bbs10 Hnrnpa1 Zfp768 Slc41a2 Snrnp40 Utp23 Psmd8 Gm6505 Rbm12b2 Rpl23 Rhox2b Chmp1b Trmt1l Rpl9 Rpl10 Gm10110 Stambpl1 G2e3 Bcdin3d Cenpl Dcaf1 Carnmt1 Tstd2 Mitd1 Uba52rt

Down-regulated or lower (250):
Rab11fip5, Camk1d, Zfp644, Ttll7, Cyfip2, Plch2, Cbx6, Nol8, Mprip, Hcn1, Slc45a4, Clasp1, AI314180, Btbd8, Sltm, Xlr3b, Dmxl2, Epb41l3, Atrn, Acaca, Sema3a, Tro, Arhgef12, Tgfbrap1, Birc6,
Ckap5, Scg3, Epha4, Scaper, Traf3, Slc24a2, Zhx1, Osbp2, Bltp1, Trim9, Sv2c, Rgs6, Ccar1, Kcnq2, Rb1cc1, Erc2, Setx, Tulp4, Myo5a, Usp29, Ttc3, Cep120, Dnm1l, Srp72, Pcdh7,
Phf24, Stox2, Rgl1, Plppr4, Tmf1, Snrnp200, Bltp3b, Nrp2, Ccser2, Lgi2, Arfgef1, Ankib1, Eif3a, App, Ehbp1, Grik3, Stk39, Zfr, Kcnq3, Tlk2, Unc13b, Atp11a, Hspa4, Sparcl1, Rev3l,
Ebf1, Ccdc186, Htt, Tmem178b, Hsp90b1, Jak1, 6430548M08Rik, Myo5b, Wnk3, Tax1bp1, Afdn, Pbrm1, Myt1l, Hectd1, Gcc2, Zfyve9, Pgm2l1, Cntn1, Grip1, Rsf1, Bltp2, Crim1, Eprs1, Madd, Taf1,
Abr, Rpgrip1l, Camta1, Mgat5, Tbc1d9b, Pkp4, Rock2, Dip2c, Mtor, Sort1, Ppp2r2c, Mtcl3, Zfp804a, Usp32, Cask, Sipa1l2, Prpf4b, Bicd1, Camk4, Smc4, Kcnh1, Shisal1, Erc1, Dnajc13, Washc2,
Hip1, Pcm1, Gphn, Eif5, Ttbk2, Cdc42bpa, Adarb1, Spats2l, AU040320, Nrip3, Ash1l, Cog1, Pds5b, Apba1, Zfp91, Son, Hdlbp, Luzp1, Sphkap, Zrsr2-ps1, Gprasp1, Nbn, Kcna2, Fhod3, Fnbp1,
Adam22, Arhgap26, Robo2, Mef2a, Ktn1, Epb41l1, Sec16a, Gsg1l, Cntn4, Zfp638, Pou6f2, Herc1, Ppfia2, Ccdc88a, Thsd7a, Cdc42bpb, Smg7, Caln1, Sh3kbp1, Adcy5, Camsap2, Kif5b, Rabep1, Tut7, Kif1b,
Kif3b, Kif21a, Tmod2, Usp48, Lgals8, Adgrl1, Arhgap44, Cebpz, Kndc1, Map9, Dhx29, Ncoa7, Map7d2, Unc5d, Lsamp, Samhd1, Rab11fip4, Nap1l3, Unc13c, Senp6, Nfe2l1, Atcay, Cep170, Dock9, Aff4,
Larp1, Exoc4, Stat3, Ppp1r13b, Plcb1, Plcb4, Smc6, U2surp, Huwe1, Tub, Ubxn4, Hk1, Gnaz, Nab1, Arfgef2, Lrp8, Fads6, Nid1, Kcnb1, Dusp3, Smc1a, Hspa5, Ntm, Tmcc2, Suco,
Adcy1, Hspa12a, Mark1, Herc2, Pcdh10, Erdr1x, Grin3a, Xlr4c, Nsd2, Tanc2, Trp53bp1, Maco1, Nrxn1, Bclaf1, Ranbp2, Hecw1, Gas7, Pbx1, Rnf40, Myo9a, Rab11fip2, Spire1, Smad1, Tcaf1, Rnf157

Study: GSE75775
